Organism: Homo sapiens
Source: Harmonizome dataset NIBR DRUG-seq U2OS MoA Box Gene Expression Profiles
Set type: drug perturbation
Association: gene-drug perturbation associations by differential expression of gene following drug perturbation
Measurement: gene expression by RNA-seq

Increased expression (1):
DMD

Decreased expression (1):
- RPS7 (ribosomal protein S7)

Set: BD-97-PP33_1uM
Dose=1uM, Sonlicromanol (Novartis, 72710875)
Link: https://pubchem.ncbi.nlm.nih.gov/compound/72710875
